Organism: Homo sapiens
Source: CM4AI KOLF21J CRISPRi Gene Perturbation Atlas, Harmonizome

Up-regulated genes (221):
ABCA4, ABCC2, ACKR3, ACKR5, ACTG2, ADAM21, ADAP1, ADGRE3, ANKRD36B, ANKRD63, AP4E1, APLN, ARID3B, ARL14EPL, ART1, ASRGL1, BATF2, BCO1, BLNK, C11orf86, C11orf96, C13orf46, C16orf86, C1orf146, C1QTNF12,
C6orf163, C7orf57, CATSPER3, CCDC177, CCDC87, CCNO, CCNYL1, CD200R1L, CD226, CD38, CD7, CDKN2B, CEND1, CFAP46, CFAP47, CIMAP1D, CKM, CLCA1, CLCF1, CLCNKA, CLDN16, CLDN2, CMPK2, CSDC2, CSNK2A2IP,
CTSS, CUBN, CXCL2, CXorf65, CYP27B1, CYP2F1, CYP4A22, DBH, DDTL, DGAT2L6, DHRS9, DNAJC27, DOK2, DQX1, DUSP7, ECI1, ENTPD2, EPB41L3, EPCIP, FADS6, FAM131A, FAM131C, FAM216B, FAM228A, FBXO15,
FGR, FKBP1B, FLRT3, FOXD1, FRAT2, GALNT15, GALNT2, GALR3, GATA3, GCLC, GJB1, GJD2, GNAZ, GOLGA8K, GRHPR, GSTT2B, H3C14, HAX1, HMG20A, HPX, HUS1B, IFI35, IL11, INSYN1, ISLR2,
ITGB7, KANK4, KBTBD3, KCNH4, KCNT1, KIAA1755, KLRF1, KPNA3, KRTAP12-1, LAMB4, LAMP5, LEF1, LMNTD2, LRRC63, LRRN4, LTB4R2, MAGEA2B, MAP3K19, MC1R, METTL18, MPZL2, MS4A4E, MSX2, MTCH1, NGFR,
NKX1-2, NLRP14, NOD2, NOTUM, NYX, OLFM4, OR14A16, OR2A42, OR5A1, OVCH1, P2RX3, PAG1, PCDHA11, PCDHA2, PKD2L1, PLA2G10, PLA2G2A, POM121L2, POPDC2, POTEI, POU2AF1, POU4F1, PROZ, RANBP3L, RHOJ,
RNASE4, RNASE6, RNF115, RP1, RSPH4A, RTF2, RTL5, RUMY3, SAXO4, SCML2, SCN7A, SDCBP2, SLAMF6, SLC16A11, SLC22A31, SLC25A31, SLC7A14, SMIM31, SMIM41, SMPD1, SNRNP48, SOWAHA, SPATS1, SPINK4, SSTR1,
ST18, STMND1, STX11, SULT1C3, TACR2, TBX10, TCF21, TDRD1, TECTA, TEKT2, TEKTL1, TGFB3, TGM2, THPO, TMEM132D, TMEM132E, TMIE, TMPRSS3, TNC, TPSD1, TSHZ1, TSKS, TTC36, TUBB8, TUBGCP3,
TUBGCP6, TULP2, UTS2, UTS2R, VAMP4, VARS1, VSTM1, VTN, WDR77, WDR83, WFDC9, WNT3A, ZBBX, ZBTB21, ZC3H12D, ZDHHC1, ZNF593OS, ZNF660-ZNF197, ZNF682, ZNF792, ZSCAN20

Silenced gene: SPEGNB
